Organism: Homo sapiens
Source: Enrichr library LINCS L1000 Chem Pert
Set type: genes differentially expressed after treatment with a drug or compound
Resource: https://clue.io/

Up-regulated or higher (35):
SHTN1 NOX4 CLEC16A ZNF821 FMO5 ITIH3 PRPF4 HTR5A DEFB1 SLC1A4 LHFPL6 IGKC GPATCH8 ATOSB HAVCR1 NRXN2 UBR7 TCEAL4 CDC16 L1CAM CRTAP KCNN4 EXT1 OR1D2 OTOF
ITGA2B TANC2 DTNA LY75 WASF3 RB1 LOX JPT2 NR3C1 PPIA

Down-regulated or lower (44):
DBP PUM2 CCDC33 DEPDC5 TOP2A GRN DENR CPNE6 ABHD5 INPP4B CPS1-IT1 EHMT1 BABAM2 EHD1 RAB27A DSG2 AASDHPPT IKBKB APOOL BACE2 ARHGAP15 CPS1 IFNA21 ACOX1 BTC
CENPM ASGR2 IKBKE ARRB2 CEP83 CEP85 GUF1 DCP1A ABLIM1 HCG4 CCDC40 NALF2 H3C11 ADCK2 BRCA2 NTRK2 CCL5 APOC4 CD33

Gene set: CPC017 ASC 24H-icariin-10.0
